Gene set: CRCGN015_MCF10A.WT.HP_24H:A15
Species: Homo sapiens
Database: Harmonizome dataset Carcinogenome Chemical Perturbation Carcinogenicity Signatures
Description: 2-amino-5-(5-nitro-2-furyl)-1,3,4-thiadiazole 10.72 um perturbation at 24 h in MCF10A.WT.HP (Carcinogenome)
Set type: small molecule perturbation
Association: gene-small molecule perturbation associations by differential expression of gene following small molecule perturbation
Measurement: gene expression by L1000 assay

Increased expression (21):
- SPAG4 (sperm associated antigen 4)
- AGL (amylo-alpha-1,6-glucosidase and 4-alpha-glucanotransferase)
- KDM5D (lysine demethylase 5D)
- ACAA1 (acetyl-CoA acyltransferase 1)
- HBA1 (hemoglobin subunit alpha 1)
- EIF1AY (eukaryotic translation initiation factor 1A Y-linked)
- TIMM17B (translocase of inner mitochondrial membrane 17B)
- USP9Y (ubiquitin specific peptidase 9 Y-linked)
- ABCB6 (ATP binding cassette subfamily B member 6 (LAN blood group))
- CEBPD (CCAAT enhancer binding protein delta)
- TBX2 (T-box transcription factor 2)
- BMP4 (bone morphogenetic protein 4)
- DDX3Y (DEAD-box helicase 3 Y-linked)
- SLC25A13 (solute carrier family 25 member 13)
- CLNS1A (chloride nucleotide-sensitive channel 1A)
- HOOK2 (hook microtubule tethering protein 2)
- TXNRD1 (thioredoxin reductase 1)
- YTHDF1 (YTH N6-methyladenosine RNA binding protein F1)
- ECH1 (enoyl-CoA hydratase 1)
- AAMDC (adipogenesis associated Mth938 domain containing)
- NLGN4Y (neuroligin 4 Y-linked)

Decreased expression (25):
MSN, DIPK1A, GOLT1B, DNAJA3, NR2F6, CLPX, SMC1A, RPA3, OCEL1, OAS3, SCYL3, XPNPEP1, ETNK1, HSPA1A, PRSS3, NCALD, DDX3X, ARID4B, LOC124905557, PSAT1, DCTN4, UBA1, CMAS, TMEM187, THBS4
